Organism: Homo sapiens
Source: Harmonizome dataset Tahoe Therapeutics Tahoe 100M Perturbation Atlas
Set type: drug perturbation
Association: gene-drug perturbation associations by differential expression of gene following drug perturbation
Measurement: gene expression by RNA-seq

Increased expression (100):
- ERRFI1 (ERBB receptor feedback inhibitor 1)
- SUPT5H (SPT5 homolog, DSIF elongation factor subunit)
- MYH9 (myosin heavy chain 9)
- ZFP36 (ZFP36 zinc finger CCCH-type)
- SERPINE1 (serpin family E member 1)
- HSP90B1 (heat shock protein 90 beta family member 1)
- NPM1 (nucleophosmin 1)
- SFTPA2 (surfactant protein A2)
- HSP90AB1 (heat shock protein 90 alpha family class B member 1)
- UACA (uveal autoantigen with coiled-coil domains and ankyrin repeats)
- AKAP12 (A-kinase anchoring protein 12)
- ITGB1 (integrin subunit beta 1)
- EEF2 (eukaryotic translation elongation factor 2)
- SPAG9 (sperm associated antigen 9)
- KTN1 (kinectin 1)
- DDIT4 (DNA damage inducible transcript 4)
- CRIM1 (cysteine rich transmembrane BMP regulator 1)
- ZCCHC7 (zinc finger CCHC-type containing 7)
- PLOD2 (procollagen-lysine,2-oxoglutarate 5-dioxygenase 2)
- ANLN (anillin, actin binding protein)
- SNX14 (sorting nexin 14)
- FTH1 (ferritin heavy chain 1)
- PCBP2 (poly(rC) binding protein 2)
- PTMA (prothymosin alpha)
- MATR3 (matrin 3)
- KDM3A (lysine demethylase 3A)
- SMG1 (SMG1 nonsense mediated mRNA decay associated PI3K related kinase)
- TRA2A (transformer 2 alpha homolog)
- BRD2 (bromodomain containing 2)
- SMAD3 (SMAD family member 3)
- VCL (vinculin)
- ADM (adrenomedullin)
- TAF1D (TATA-box binding protein associated factor, RNA polymerase I subunit D)
- TOP2A (DNA topoisomerase II alpha)
- PAF1 (PAF1 component of Paf1/RNA polymerase II complex)
- SRRM2 (serine/arginine repetitive matrix 2)
- BIRC6 (baculoviral IAP repeat containing 6)
- P4HA1 (prolyl 4-hydroxylase subunit alpha 1)
- ARRDC3 (arrestin domain containing 3)
- NUP58 (nucleoporin 58)
- RPS2 (ribosomal protein S2)
- RERE (arginine-glutamic acid dipeptide repeats)
- KIF5B (kinesin family member 5B)
- OGT (O-linked N-acetylglucosamine (GlcNAc) transferase)
- MYBL1 (MYB proto-oncogene like 1)
- EIF3A (eukaryotic translation initiation factor 3 subunit A)
- GOLGA4 (golgin A4)
- ZNF292 (zinc finger protein 292)
- HSPD1 (heat shock protein family D (Hsp60) member 1)
- EPRS1 (glutamyl-prolyl-tRNA synthetase 1)
- CDK19 (cyclin dependent kinase 19)
- SEC63 (SEC63 protein translocation regulator)
- CHD1 (chromodomain helicase DNA binding protein 1)
- RPS3 (ribosomal protein S3)
- HNRNPR (heterogeneous nuclear ribonucleoprotein R)
- CENPF (centromere protein F)
- SUCO (SUN domain containing ossification factor)
- CANX (calnexin)
- SET (SET nuclear proto-oncogene)
- SPRED2 (sprouty related EVH1 domain containing 2)
- CALR (calreticulin)
- EEF1A1 (eukaryotic translation elongation factor 1 alpha 1)
- NOLC1 (nucleolar and coiled-body phosphoprotein 1)
- MKI67 (marker of proliferation Ki-67)
- SF3B1 (splicing factor 3b subunit 1)
- CA8 (carbonic anhydrase 8 (inactive))
- EIF4B (eukaryotic translation initiation factor 4B)
- AFDN (afadin, adherens junction formation factor)
- SPTBN1 (spectrin beta, non-erythrocytic 1)
- YBX1 (Y-box binding protein 1)
- AP2B1 (adaptor related protein complex 2 subunit beta 1)
- YWHAQ (tyrosine 3-monooxygenase/tryptophan 5-monooxygenase activation protein theta)
- ARHGEF12 (Rho guanine nucleotide exchange factor 12)
- NAP1L1 (nucleosome assembly protein 1 like 1)
- UBA2 (ubiquitin like modifier activating enzyme 2)
- RBPJ (recombination signal binding protein for immunoglobulin kappa J region)
- ESYT2 (extended synaptotagmin 2)
- RBM39 (RNA binding motif protein 39)
- BIRC2 (baculoviral IAP repeat containing 2)
- SRP54 (signal recognition particle 54)
- PICALM (phosphatidylinositol binding clathrin assembly protein)
- WDR43 (WD repeat domain 43)
- SMC4 (structural maintenance of chromosomes 4)
- DGKD (diacylglycerol kinase delta)
- SRRM1 (serine and arginine repetitive matrix 1)
- CSNK1A1 (casein kinase 1 alpha 1)
- PRKDC (protein kinase, DNA-activated, catalytic subunit)
- RNASE1 (ribonuclease A family member 1, pancreatic)
- PPP1R15A (protein phosphatase 1 regulatory subunit 15A)
- ANXA2 (annexin A2)
- EPB41L2 (erythrocyte membrane protein band 4.1 like 2)
- RB1CC1 (RB1 inducible coiled-coil 1)
- DNAJC5 (DnaJ heat shock protein family (Hsp40) member C5)
- CEP350 (centrosomal protein 350)
- CEP192 (centrosomal protein 192)
- NIPBL (NIPBL cohesin loading factor)
- ZNF638 (zinc finger protein 638)
- APLP2 (amyloid beta precursor like protein 2)
- HNRNPDL (heterogeneous nuclear ribonucleoprotein D like)
- IMMT (inner membrane mitochondrial protein)

Decreased expression (100):
- GAPDH (glyceraldehyde-3-phosphate dehydrogenase)
- RPS16 (ribosomal protein S16)
- AHNAK (AHNAK nucleoprotein)
- SCD (stearoyl-CoA desaturase)
- VIM (vimentin)
- KCNMA1 (potassium calcium-activated channel subfamily M alpha 1)
- SLC35F3 (solute carrier family 35 member F3)
- THSD4 (thrombospondin type 1 domain containing 4)
- ITGA2 (integrin subunit alpha 2)
- CTSD (cathepsin D)
- CARD18 (caspase recruitment domain family member 18)
- TM4SF1 (transmembrane 4 L six family member 1)
- TMSB10 (thymosin beta 10)
- RPLP0 (ribosomal protein lateral stalk subunit P0)
- SQSTM1 (sequestosome 1)
- HMGA2 (high mobility group AT-hook 2)
- ACTG1 (actin gamma 1)
- FTL (ferritin light chain)
- PTK2 (protein tyrosine kinase 2)
- FNDC3B (fibronectin type III domain containing 3B)
- RPLP1 (ribosomal protein lateral stalk subunit P1)
- PCLO (piccolo presynaptic cytomatrix protein)
- DST (dystonin)
- EHBP1 (EH domain binding protein 1)
- UPP1 (uridine phosphorylase 1)
- ZNF780B (zinc finger protein 780B)
- CD44 (CD44 molecule (IN blood group))
- S100A6 (S100 calcium binding protein A6)
- RAB7A (RAB7A, member RAS oncogene family)
- LPP (LIM domain containing preferred translocation partner in lipoma)
- LOC112694756 (uncharaterized LOC112694756)
- EGFR (epidermal growth factor receptor)
- TANC2 (tetratricopeptide repeat, ankyrin repeat and coiled-coil containing 2)
- GNB1 (G protein subunit beta 1)
- ASAP1 (ArfGAP with SH3 domain, ankyrin repeat and PH domain 1)
- HSPG2 (heparan sulfate proteoglycan 2)
- RPS24 (ribosomal protein S24)
- TPT1 (tumor protein, translationally-controlled 1)
- PITPNC1 (phosphatidylinositol transfer protein cytoplasmic 1)
- RPLP2 (ribosomal protein lateral stalk subunit P2)
- RASAL2 (RAS protein activator like 2)
- MEF2A (myocyte enhancer factor 2A)
- EXT1 (exostosin glycosyltransferase 1)
- SLC38A2 (solute carrier family 38 member 2)
- IMMP2L (inner mitochondrial membrane peptidase subunit 2)
- ATG7 (autophagy related 7)
- PHF14 (PHD finger protein 14)
- PRSS23 (serine protease 23)
- EXOC4 (exocyst complex component 4)
- UBASH3B (ubiquitin associated and SH3 domain containing B)
- RABGAP1L (RAB GTPase activating protein 1 like)
- TCF12 (transcription factor 12)
- KCNQ5 (potassium voltage-gated channel subfamily Q member 5)
- STXBP5 (syntaxin binding protein 5)
- MAML3 (mastermind like transcriptional coactivator 3)
- HDAC9 (histone deacetylase 9)
- RPS23 (ribosomal protein S23)
- RPL27A (ribosomal protein L27a)
- DIAPH2 (diaphanous related formin 2)
- PTPN14 (protein tyrosine phosphatase non-receptor type 14)
- RPL36A (ribosomal protein L36a)
- DNAH14 (dynein axonemal heavy chain 14)
- BICD1 (BICD cargo adaptor 1)
- CUX1 (cut like homeobox 1)
- ERO1A (endoplasmic reticulum oxidoreductase 1 alpha)
- XPO1 (exportin 1)
- MCTP1 (multiple C2 and transmembrane domain containing 1)
- NAV2 (neuron navigator 2)
- TNS3 (tensin 3)
- TMEM123 (transmembrane protein 123)
- HMGA1 (high mobility group AT-hook 1)
- RPS5 (ribosomal protein S5)
- KRT8 (keratin 8)
- ZNF407 (zinc finger protein 407)
- FBL (fibrillarin rRNA 2'-O-methyltransferase)
- PARP14 (poly(ADP-ribose) polymerase family member 14)
- MTHFD1L (methylenetetrahydrofolate dehydrogenase (NADP+ dependent) 1 like)
- NPAS2 (neuronal PAS domain protein 2)
- RPL35A (ribosomal protein L35a)
- ZMYND8 (zinc finger MYND-type containing 8)
- FBXO27 (F-box protein 27)
- MYO10 (myosin X)
- BMPR2 (bone morphogenetic protein receptor type 2)
- SLC38A1 (solute carrier family 38 member 1)
- ZBTB20 (zinc finger and BTB domain containing 20)
- FMNL2 (formin like 2)
- RPL8 (ribosomal protein L8)
- PRG2 (proteoglycan 2, pro eosinophil major basic protein)
- RAP1B (RAP1B, member of RAS oncogene family)
- RPS21 (ribosomal protein S21)
- WSB1 (WD repeat and SOCS box containing 1)
- NHSL1 (NHS like 1)
- FRMD5 (FERM domain containing 5)
- HNRNPK (heterogeneous nuclear ribonucleoprotein K)
- EIF4G3 (eukaryotic translation initiation factor 4 gamma 3)
- MAP1B (microtubule associated protein 1B)
- RPL38 (ribosomal protein L38)
- SLC16A3 (solute carrier family 16 member 3)
- RPS8 (ribosomal protein S8)
- ACTN4 (actinin alpha 4)

Gene set: Osimertinib (mesylate)_PANC-1
Osimertinib (mesylate) perturbation in PANC-1 cell line (Tahoe Therapeutics)
